Gene set: TGFBR2
Organism: Homo sapiens
Source: Harmonizome dataset CM4AI KOLF21J CRISPRi Gene Perturbation Atlas
Set type: gene perturbation
Association: gene-gene perturbation associations by differential expression of gene A following perturbation of gene B
Measurement: gene expression by RNA-seq
transforming growth factor, beta receptor II (70/80kDa). This gene encodes a member of the Ser/Thr protein kinase family and the TGFB receptor subfamily. The encoded protein is a transmembrane protein that has a protein kinase domain, forms a heterodimeric complex with another receptor protein, and binds TGF-beta. This receptor/ligand complex phosphorylates proteins, which then enter the nucleus and regulate the transcription of a subset of genes related to cell proliferation. Mutations in this gene have been associated with Marfan Syndrome, Loeys-Deitz Aortic Aneurysm Syndrome, and the development of various types of tumors. Alternatively spliced transcript variants encoding different isoforms have been characterized. [provided by RefSeq, Jul 2008] (NCBI Entrez Gene Database, 7048)

Increased expression (324):
COL19A1, PDIA2, TMEM244, PCDHGB3, CLEC19A, OSR2, GJB5, CSTL1, OR2J3, C6orf58, OLIG3, SSMEM1, MEI1, FGL2, BTC, CAMP, CFHR4, LILRA6, ALB, NPAP1, FGD2, CHRNG, SLC26A9, SERPINA11, ENTHD1,
HEATR9, SPINK4, TMEM176B, FOLR3, GIMAP8, SLC23A3, GALP, CD33, ABRA, CD226, ICAM5, POPDC2, KCNK18, TMPRSS15, PSMA8, ATP6V0D2, CLCNKB, IL10RA, DSPP, EBI3, BTBD19, RFPL3, GUCY2D, C3orf22, PCDH8,
EDDM3A, PSCA, LACTBL1, SOWAHB, NAA11, NCCRP1, KLLN, SLC22A7, BIN2, SPMIP9, LORICRIN, SLURP2, FYB1, GNGT2, CES4A, ZNF726, PNLIPRP2, DUSP8, DNAAF1, SRGN, C1QTNF9B, ANO3, KASH5, CIROP, SOFU1,
SMIM32, WASL-DT, NOTCH2NLB, CIMAP1B, LY6L, GLYATL1B, IHO1, CFAP299, H2BW2, CFAP206, GARIN1A, SPDYE9, ABCC12, TMPRSS3, PROX2, C1QTNF8, SH3TC1, AWAT2, OR2AT4, LDHAL6B, CLIP4, CLEC3A, CHRD, MAGEB3, KLHL33,
CCIN, NRN1, PRR19, SLC12A3, NPFF, OR1C1, GATA4, CSAG3, MS4A5, DLK1, TMEM119, COX8C, NPIPB8, GPR83, PNPLA1, OR10AG1, SBSN, HNF4A, KCNH3, CMTM5, F2RL3, NIPAL4, MAB21L2, CGB1, TBX1,
PCDHGA3, APBB1IP, URAD, LYL1, IL19, F2RL2, WFDC9, NEK9, TMEM132D, CSF2RB, HAMP, LCNL1, CEBPA, UBQLNL, NANOGNB, CDHR5, GOLGA6B, IL1B, TEKT2, P2RX1, ORM2, LY6G6D, MSMP, GPR149, SERPINB8,
WNT2, TTC22, GOLGA8R, RIIAD1, SIDT1, TPSAB1, CLEC1A, CFAP47, UTS2R, PTPN22, LRTM3, BSPH1, ANKRD55, DLX3, DAW1, SLC38A3, MYH7B, ITGAD, CEACAM16, ALOX15B, PPEF2, CETP, RORC, IL12B, RERGL,
FCN3, RHAG, ABCA10, NAT16, ZMYND10, ACKR2, KCNC2, DISP2, REEP4, SNTN, STAR, PLA2G10, MSI1, PKDCC, PIEZO2, MRPS25, KCNMA1, LOXL1, LHX1, SMOC1, GOLGA8A, MTMR2, DNAH14, TMEM61, SFRP1,
NUP58, CHST9, RBM4B, PNPLA2, ADAMTS6, MEAK7, FYB2, CAPN11, FCER1G, ACSBG2, AP3M1, LDB3, FNDC8, PRLR, ESRRB, CWC22, CABIN1, KARS1, WWOX, TCIRG1, LARGE1, INO80C, SLC24A3, NR6A1, WWP2,
OSBPL11, SAP30, EHBP1, IRX2, FZD8, ID3, EML4, ZNF175, PIP4P2, PTPRA, PRR36, CYB5B, ZC3HC1, FRMPD2, IRAG2, CPZ, PRTG, RASL12, FIZ1, SEZ6, WTAP, IARS2, APEH, PROCR, CD8B,
LAIR1, WDR64, RIPOR2, S100A4, CCND2, GAB2, PARD3, NEFM, SUPT20H, PCNX2, KCNAB1, PBX1, CD46, SMDT1, TRIM26, BLACAT1, CALY, FBLIM1, LRRC61, GPC1, PPA2, ANKRD6, CD24, ZNF609, LYPD6,
SLC24A2, NRIP3, H1-1, ZNF2, AAMP, PRRX2, NFATC3, STAU2, MAP4K1, CADM1, POLE3, CNTNAP3B, STK26, TEAD3, C22orf15, HCN2, KMT5C, VAMP2, GJC3, SLC7A8, MACROD1, WDR27, BTBD2, WNK3, DRC11,
KLHL12, SIRT5, CCDC97, PHOSPHO2, MOB2, TACR3, ATP5PB, HAS3, GLRA2, TAF8, PTPRM, ACTN1, NUP107, RND2, VAT1L, GABRG2, ZFC3H1, DUSP5, CCDC142, ZNF75A, COTL1, PIP4P1, CCDC175, KCTD7

Decreased expression (193):
UPK1A, SKIL, KCNS1, RPS8, SLC22A11, CXCR4, IZUMO1, STRIT1, CCDC17, ANKRD53, TEX101, LGALS14, ZNF599, GARIN6, TERB1, ZNF804B, DLX4, LEP, RASA4, AGA-DT, EOLA1, CRYGB, TFAP2E, TMEM238L, GPC6,
C2CD3, CIDEB, PREX2, S100A11, SOCS1, CYP3A7, ACVR1, ANXA2, RPL38, MAN2A1, RCAN2, TGFBR2, TPM1, MGAT4C, SMIM18, KIFAP3, SCGB3A2, TP73, OPRM1, AMIGO1, RPL35, PRICKLE1, KIAA0825, DDX1, EIF2D,
PEX39, UNC93B1, RBMS2, BMPR1A, N4BP1, BLOC1S2, NHSL1, NUDCD3, RESF1, SYT4, TMEM106C, DHRS3, PABPC1, EIF2AK4, LPAR3, SNRPN, MAP4K5, C1orf52, PDCL, TTC39C, NDUFV2, SLC6A15, SYNGR2, POLD2, PHF21B,
SSR3, MCPH1, RPS16, COQ7, BAG4, SPRYD7, LIG4, S100A10, S1PR5, ACOT13, AFG3L2, RGL3, REX1BD, EXO1, ADAM15, ANGPT1, ADAM28, ETS1, NEDD1, GNMT, MAGED2, HLA-DRB1, MSH2, RBP5, KREMEN2,
RPL39, PNMA2, GFPT2, IFITM1, H4C2, HCLS1, SLC6A12, COPB2, RUNX2, MAFF, ANKRD24, VSTM2L, VSTM2A, SPART, PDLIM1, TRIM14, GPC4, NEIL1, ELOB, ZZEF1, SLC25A39, RPLP2, CLSTN3, ECHDC1, SEMA3C,
USP53, COL5A2, PAOX, TOMM7, RRM2B, CKMT1A, SNRPD3, IPMK, RIOK3, RASA2, DNAJC10, CWF19L1, SGTB, GCN1, SLC39A10, UBE2B, KLHDC3, DCC, BMP2K, ADGRB3, KLC4, SP110, LIG1, MRAS, EXD2,
TMEM63A, SCO2, GLB1, NODAL, WTIP, MRPL32, PMAIP1, XBP1, SMARCA2, CCDC80, CNTLN, IFT70A, DNAH1, ISG15, LPAR1, COX19, GLIS2, CAPG, DPH7, POM121C, ELMOD3, FASTKD4, NFXL1, DIPK1B, GAP43,
TENT4B, RPL28, CRCP, STOX2, HYCC1, POU5F1, ADORA2A, CDAN1, ZNF420, FMO5, TMEM209, MRPL12, PTPN6, TULP2, MIEF2, CTSL, ANKRD9, SMIM12
